Organism: Mus musculus (genes given as human orthologs)
Source: ChEA3 benchmark signatures
Content: genes that go down after a single transcription factor is knocked out, knocked down or overexpressed (GEO study)

Genes (377):
ABCF1, ABCF2, ACAA2, ACADM, ACTA1, ACTN4, ACTR10, ADI1, ADK, ADNP, AIM2, ALDH1A3, ALG8, ANXA1, AP1S1, AP3B1, AQP3, AQP5, ARF5, ARG1, ARL3, ARL6IP5, ARPC1A, ARPC5, ASNS,
ATF4, ATIC, ATP6V0C, ATP6V0D1, BARX2, BAZ1A, BIRC5, BLNK, BMAL2, BOD1, BOLA3, BTG1, C1QBP, CAPN2, CAPNS1, CAPRIN1, CAPZB, CAV2, CCNDBP1, CCNG2, CCT2, CCT3, CD44, CD9, CDC16,
CDC20, CDK4, CEACAM1, CERS2, CHMP2A, CIDEA, CKAP2, CKAP2L, CLK1, CMAS, CNEP1R1, CNN2, COL1A1, COL5A1, COPS7A, CORO1B, CPE, CRTAP, CSDE1, CSE1L, CTSC, CTTN, DARS1, DCTN3, DDOST,
DDX47, DHRS7, DNAJC24, DNASE1L2, DRG1, DSC3, DSG3, DSTN, DYNLL1, EEF2, EGLN1, EIF2B1, EIF3B, EIF3C, EIF3H, EIF4G2, EIF5, EIF5A, ELOVL1, EMC3, EMC4, EMD, EMP1, EMP3, ENPP1,
EPHA1, EPHA2, EPHX3, EPS8, ERCC1, ERGIC3, ETFA, F3, FAM110C, FAM20A, FAM50A, FCER1G, FERMT1, FKBP2, FOXC2, FSTL1, FTH1, FUS, FYRD1, GALE, GDE1, GDI1, GID8, GJB2, GJB3,
GNB1, GNG12, GPR87, GPX1, GRAMD2B, GRHL3, GSDMC, GSTK1, GSTP1, GTF3A, H2BC15, H2BC7, HACD2, HADHB, HERPUD1, HEXB, HNRNPA2B1, HNRNPH1, HNRNPK, HOXA5, HPRT1, HSDL1, HSP90AB1, HSPD1, HTRA1,
IDH1, IDH3G, IFT70B, IL13RA1, IL1A, IL24, IL36B, INHBB, INTS13, IVL, KDELR2, KHDRBS1, KLHL9, KLK10, KLK11, KLK14, KRT23, KRT27, KRT34, KRT6A, KRT79, LAMC2, LCE3B, LIMA1, LPCAT3,
LRATD1, LUM, LY6D, LYPD5, MAL, MAT2A, MBOAT1, MDH1, MED21, METTL9, MGST1, MIF, MLF2, MMADHC, MMP10, MMP9, MRPL10, MRPL18, MRPL53, MRPS25, MRPS26, MRPS33, MTCH2, MYH4, MYL12B,
NAA10, NACA, NAPA, NCBP2, NCKAP1, NDUFS2, NFE2L2, NHP2, NIP7, NOP2, NOP56, NPPB, NSDHL, NT5DC2, NT5E, NUBP2, NUDC, NUDT4, NUDT5, NXT1, PAK2, PARL, PCBP1, PCSK6, PCYT2,
PDIA4, PDPN, PDZD11, PFN1, PGAM1, PGAP2, PICALM, PIGQ, PIGT, PIGU, PIM1, PLEK2, PLIN2, PLPBP, PMM2, PNRC2, POFUT2, POLR2D, PPCS, PPDPF, PPIC, PPM1A, PPM1G, PPP1CA, PPP2R1A,
PPP4R1, PRDX3, PRELP, PRKRIP1, PRSS35, PSAT1, PSMA1, PSMA7, PSMB7, PSMC2, PSMD13, PSME2, PTHLH, PTPRF, RAB1B, RAB38, RAB6A, RAB7A, RANBP9, RARS1, RBBP7, RBCK1, RBM3, RBMS1, RDH12,
RHOD, RNASEK, RNF11, RNF4, RPL22L1, RPL6, RPL7A, RPS3, RRAS2, RSL24D1, RUVBL1, RYBP, S100A11, S100A7A, SACK1A, SAE1, SARAF, SAV1, SCEL, SDC1, SDCBP2, SDF2, SEC23IP, SELENOF, SEPTIN8,
SERINC2, SERPINB2, SERPINH1, SFN, SH3KBP1, SHISA5, SLC66A3, SMPD1, SMU1, SNCG, SNRPA, SNX2, SNX3, SNX5, SNX9, SOX2, SPARC, SPC25, SPCS1, SPRR1A, SPRR3, SQLE, SQOR, SRM, SRSF5,
STAP2, STX18, SUCLG1, SULT2B1, SUMO1, SUMO2, TAF10, TCP1, TGFA, THOC7, TIMM8B, TJP2, TMED2, TMED3, TMED9, TMEM126A, TMEM242, TMEM50A, TMEM9B, TMIGD1, TMPO, TMPRSS11A, TMPRSS4, TNFRSF12A, TOP1,
TOX4, TPM3, TRA2B, TRAM1, TRAPPC4, TREX2, TSC22D1, TSPAN3, TSPAN9, TWF1, UBB, UBE2Q2, UBE2V1, UCK2, UFSP2, UQCRB, VAMP5, VAMP8, VMP1, WBP11, WDR73, WIPI1, XDH, YBX3, YEATS4,
YWHAQ, ZDHHC13

Experiment: ATF2 KO MOUSE GSE9328 CREEDSID GENE 2544 DOWN
